Organism: Homo sapiens
Source: Harmonizome dataset LINCS L1000 CMAP Signatures of Differentially Expressed Genes for Small Molecules
Set type: small molecule perturbation
Association: gene-small molecule associations by differential expression of gene following small molecule perturbation
Measurement: gene expression by L1000 assay

Increased expression (24):
STK10 YWHAE NOTCH2NLA RADX ALDH1A3 RPS11 HMBOX1 FZD6 HSPA6 PTGDS IGFBP4 NPIPB3 1060P11.3 PRL NFATC3 ATP6V1D TUSC3 COL4A1 TGFBR2 AKAP12 N4BP2L2 DUSP10 SFRP1 CD48

Decreased expression (40):
- ABCC5 (ATP binding cassette subfamily C member 5)
- ALDOB (aldolase, fructose-bisphosphate B)
- BIK (BCL2 interacting killer)
- BSG (basigin (Ok blood group))
- CD24 (CD24 molecule)
- CD9 (CD9 molecule)
- COL1A2 (collagen type I alpha 2 chain)
- COL5A2 (collagen type V alpha 2 chain)
- CPS1 (carbamoyl-phosphate synthase 1)
- CXCL14 (C-X-C motif chemokine ligand 14)
- DDX3Y (DEAD-box helicase 3 Y-linked)
- DLK1 (delta like non-canonical Notch ligand 1)
- E2F2 (E2F transcription factor 2)
- IL7R (interleukin 7 receptor)
- JADE2 (jade family PHD finger 2)
- KLF10 (KLF transcription factor 10)
- KRT20 (keratin 20)
- LGALS3 (galectin 3)
- LGR5 (leucine rich repeat containing G protein-coupled receptor 5)
- LTBP1 (latent transforming growth factor beta binding protein 1)
- MAN2A1 (mannosidase alpha class 2A member 1)
- MARCHF6 (membrane associated ring-CH-type finger 6)
- NRCAM (neuronal cell adhesion molecule)
- PDE4B (phosphodiesterase 4B)
- PER2 (period circadian regulator 2)
- PI3 (peptidase inhibitor 3)
- POSTN (periostin)
- POU2AF1 (POU class 2 homeobox associating factor 1)
- SELENOP (selenoprotein P)
- SLC38A1 (solute carrier family 38 member 1)
- SNCA (synuclein alpha)
- SPP1 (secreted phosphoprotein 1)
- TACSTD2 (tumor associated calcium signal transducer 2)
- TCF3 (transcription factor 3)
- THBS4 (thrombospondin 4)
- TLR4 (toll like receptor 4)
- TNFAIP6 (TNF alpha induced protein 6)
- TRIP6 (thyroid hormone receptor interactor 6)
- TSPAN8 (tetraspanin 8)
- WASHC4 (WASH complex subunit 4)

Set: BRD-K24496482_SB590885_PC3_24_h_1.11_um
